UBOX5
Homo sapiens, Harmonizome dataset LINCS L1000 CMAP CRISPR Knockout Consensus Signatures

U-box domain containing 5. This gene encodes a U-box domain containing protein. The encoded protein interacts with E2 enzymes and may play a role in the ubiquitination pathway. Alternate splicing results in multiple transcript variants. [provided by RefSeq, Jun 2012] (NCBI Entrez Gene Database, 22888)

Link: https://ncbi.nlm.nih.gov/gene/22888
Set type: gene perturbation
Association: gene-gene associations by differential expression of gene A following perturbation of gene B
Measurement: gene expression by L1000 assay

Increased expression (249):
PUF60, DNMT3A, LGR5, PODXL, PMEL, PFKL, LRIG1, MSX1, PRPF8, MYH10, USP7, BCHE, TUBB2A, KIF20A, HPGD, GREB1, HNRNPL, PTGIS, CD200, TYRP1, FXYD6, SRPX, NRCAM, TMSB15A, PLP1,
CTNNB1, AEBP1, SPTBN1, MPPED2, SLC39A6, ALDH1A2, CASP2, SNCA, PTP4A3, NPIPB3, GPM6B, SOX17, NES, MYB, POLG2, STON1, COPA, GUSBP3, AP1S2, ALDH3A2, COQ8A, TYR, NRN1, SLC39A14, KCNN2,
ASPN, PNMA2, GSTA4, MAGEA3, DEPP1, CDC20, COLEC12, ADGRL2, SLC38A10, SRSF1, ATP2B4, H1-10, CSRP3, DCT, RPS5, CCNB1, FASN, SNHG14, DHPS, EIF5A, MLANA, ENO2, WASF1, PIP4K2B, GNAS,
TIMM22, GPM6A, ADGRE1, BNC2, PBX1, EFNB2, FMO2, DMD, PHACTR1, SPON1, TXNIP, NSG1, LMNB1, ANP32E, TARDBP, HP, PELI2, CAPZB, GPATCH8, NOVA1, AURKB, FLOT1, RNF144A, AARS1, RHOA,
PSRC1, ZNF589, BCL11A, STIP1, TFF3, NCAM1, SLC35E2B, LOX, VPS72, LCP1, TPX2, ACTB, SPEN, GANAB, NARS2, DPY19L2P2, ALG8, FZD3, KIF1B, CNN3, HMGB3, C14orf132, MKI67, TENM4, ANP32A,
TKTL1, IRS2, DDHD2, FGF9, NCAPD2, ANKRD10, EXTL2, TRMT112, PSMB3, RBBP4, HDHD5, CDH3, HSD17B4, ACACA, SLC1A3, MEIS1, TNS3, DDOST, ME2, NPC1, GINS1, SCRIB, LAMB2, DLGAP5, TMEM100,
EDNRB, GRIA2, ALDOC, PNISR, REG3A, PRMT1, MAGEA12, ATP5F1A, DPYD, NUP205, CYC1, CES1, PTTG1, TRMT2B, EGFL6, MLEC, GAS1, GATD3, PDGFRL, PRPF6, IARS2, SERPINB4, MFAP2, GLUL, TMEM158,
NPR3, LRRC37A3, SPRY1, PRDX2, MAGED1, HLA-B, DHFR, BMI1, EMP2, MAP3K4, GLOD4, IMPDH2, LINC00339, PTH2R, SMARCA1, SOX13, ZNF24, CNR1, NCAPD3, KANK2, HDAC6, TSPAN7, TCEA2, SRSF5, PLAGL1,
SF3B3, FBXO11, E2F5, AMPH, PCGF2, DIP2C, NSD2, MPDU1, VSIG4, GYG2, ISL1, MTMR11, ADGRA3, GNPAT, ITPKB, HIP1, VPS51, CELF2, CENPF, SOX11, SSRP1, MAMLD1, HUWE1, AIFM1, ATP11B,
LTBP2, CLSTN1, SNCAIP, SLIT2, APEX1, EIF2S3, DDX17, HMGB1, ADAR, CHCHD7, PTBP1, LZTS1, SI, ST3GAL6, SMC1A, AGT, GPC3, NRTN, PRMT2, DAG1, SERPIND1, BUB1, C1QTNF3, APOC3

Decreased expression (250):
TM9SF3, SLC38A1, LYZ, S100P, CXCL14, TACSTD2, IL7R, CD52, BLNK, ANO10, IFI27, CSTA, TSPAN1, ADIRF, TOB1, HSPB8, ATF3, NFATC3, SDC4, SGK1, CYP1B1, KRT14, GPRC5A, RND3, DEFB1,
IFIT1, EVI2A, TGFA, CCL19, IPO13, MX1, CEACAM6, CRYAB, MMP9, SLC39A8, IFI44, CXCL13, KCNJ16, SRGN, MXRA7, IFI44L, NVL, SCGB2A2, RNF128, LTF, PLEKHA5, HSPA1A, MIR22HG, TARP, GALNT6,
MGLL, ID1, DEGS1, LY75, FSCN1, DUSP3, GZMK, KRT7, RAB13, VEGFA, GRB7, CCL5, PTK2, PERP, FXYD2, TFPI2, LPAR1, GPNMB, HBEGF, CTSW, PRKACB, LPAR6, AZGP1, CAST, TUFT1,
SLC31A2, ISG15, C1orf54, SOX9, PTGDS, LCN2, CDKN1A, HMGCS2, ANXA1, H2AC6, SLC1A1, EGR2, PAPSS2, GATM, CDS1, HBD, PAX5, PDZK1IP1, CRISP3, PDZD8, RAB9A, JCHAIN, CD9, TUBA4A, PXDC1,
CTSC, DSE, GPR137B, CD3D, TBC1D9, MMP7, TXNDC9, LTB, S100A8, FCER1A, ZFP36L1, TFRC, SNAP23, ITGAV, PIK3IP1, TCEAL9, CA12, VAMP8, CA2, CXCL9, TXN, ID3, NHS, CXCL12, ACP5,
HSPA6, ACSL1, HMOX1, BCAS1, ABHD5, C3orf52, GREM1, DAB2, RGS10, STK17A, GZMA, PLIN2, CDC14B, DNAJC12, LST1, GLIPR1, CSRP2, CCNA2, IL6ST, SCGB2A1, PPP1R3C, CDC42EP3, LIMCH1, LGALS2, BEX3,
TFCP2L1, AQP3, IL1R1, KCTD12, AMIGO2, ZYX, VAV3, WNT5A, SEC62, IL2RG, PLAUR, ADGRG2, DGKA, CD8A, FRMD4B, PTPN13, CLU, CCN2, DUSP5, TNFRSF12A, LIMA1, ETF1, SLC3A1, CYP4B1, TCIM,
GRAMD1C, NTRK2, PIP, SPINK1, PTPRCAP, PALLD, FN1, PDCD4, CTBS, ANXA4, GNPTAB, GALNT3, KRT23, PRSS8, TCN1, CLC, HIGD1A, RTN4, FTH1, CST7, GEM, PECR, NEBL, TEX10, DEFA4,
ARAP2, ADAM8, GABARAPL1, CTSD, MAP1LC3B, SERPINA1, ANPEP, DNAJB9, BIRC3, IL1RN, LGALS3, IFI6, CLDN8, CST1, RAI14, BBLN, KRT17, TRIM22, ATP6V1G1, THEMIS2, FA2H, BANK1, PLEKHF2, KRT5, RANBP6,
SCGB1D2, RIN2, MPC2, CFB, PPP1R16B, FRZB, KIF5B, CAMK2N1, EIF5B, HSPA4L, MICALL2, TYROBP, CD79A, PTPRC, ESRP2, FLRT3, SMAD3, NR2F2, GTPBP8, RBM47, STAB1, TSC22D1, TRIM8, FST, ADAT1
